Set: CPC006 HEC108 6H-curcubitacin i-10.0
Species: Homo sapiens
Database: Enrichr library LINCS L1000 Chem Pert
Set type: genes differentially expressed after treatment with a drug or compound
Resource: https://clue.io/

Up-regulated or higher (60):
ABHD2, ADAMTS7, ANKRD10, AQP1, ARHGEF3, ASRGL1, ATG9A, BAG3, BIRC5, BTD, BTK, CA14, CALU, CASP1, CAV2, CCHCR1, CCL25, CDADC1, CHRD, CMAS, CMPK1, CPNE3, CREB3L1, DDX28, DUSP3,
ECH1, EI24, EPOR, EPS8, FAM234B, FBXL12, GJB3, GRIN2A, GUCY1B1, GUCY1B2, GUF1, GZMA, HLF, IL16, LIPA, MNAT1, MPC2, NPBWR2, NR0B1, NR0B2, NR3C1, PLXND1, PMP22, PRB1, PTK2B,
REG1CP, TCERG1, TLCD3A, TRIB3, UBQLN2, UBTD1, VAPB, ZSWIM1, ZWILCH, ZWINT

Down-regulated or lower (29):
ERN1, PDLIM1, DRP2, MSH6, ARHGAP25, ADAM17, CASP7, GUSBP11, CH25H, CRYZ, WDR83OS, ARHGAP19, LHCGR, ARHGAP22, APPBP2, HESX1, EVA1B, CEACAM3, NOC2L, BLOC1S1, CD6, BDH1, RPAP1, RFX5, AKT1,
DNAJB1, SKP1, CTSD, CGREF1
